LIN41 hESC knockdown GSE52133
Homo sapiens, Enrichr library RNA-Seq Disease Gene and Drug Signatures from GEO

Study: GSE52133
Set type: genes differentially expressed between conditions of a GEO RNA-seq study
Resource: http://www.ncbi.nlm.nih.gov/geo/

Up-regulated or higher (497):
APELA, SRP9, TPM4, MTCH1, RPS11, ITGA6, RTN3, DYNC1LI2, ASNS, TMED2, CYCS, RPS28, ATXN7L3B, PHC1, PRR11, TPM3, ABHD12B, DIDO1, RPL13, MACF1, FLVCR1, HNRNPAB, RPS16, MAT2A, PTTG1,
DCAF7, LRIG1, B3GALT5, ZNF281, DYNC1H1, FGFBP3, RPS9, HUWE1, EIF1, CDH1, RPL18A, HSD17B4, CENPE, TMEM132B, KAT6A, FAU, BTBD9, NRAS, RPL36, SND1, PURB, RPS23, SEC24D, SREBF2, EIF3F,
DDX5, UBA52, TRIB2, SEC61G, UTRN, SRRM2, PTBP3, ZNF121, ZNF721, SINHCAFP3, RACK1, HSP90AA1, MAX, TOP2B, NEDD8, COX6C, TOP2A, ADGRL2, IER2, RPS6, IFITM1, ITM2C, IDI1, HSD17B12, RPS5,
TERF1, TCN2, RPL12, SLC39A1, EEF1B2, CD24, TRIM44, HDAC1, KDR, GABRB3, RPL39L, MFGE8, HMGCS1, RPL34, PRDX6, USP44, PSMA6, PMAIP1, RPS20, PFN1, CLTC, ZNF587B, MAPK1IP1L, PPP1R10, P2RY1,
RPS15, BUB3, RBPJ, PSG2, SFPQ, MGST3, MKRN1, AK4, ITGB1, MYEF2, THRAP3, BUB1B, ASAH1, RLIM, ZNF398, ACTN4, CCND2, KDM5A, VSIG10, TOMM7, NUP50, SRSF6, RPL6, B3GNT7, SPIN1,
KRT8, GMFB, DYNLL1, TKT, RPL27, WASF2, DPY19L1, RPS2, MT-ND4, DDX6, SHC1, RPL26, RCC2, SOX4, GABARAPL1, RPL37A, WDR1, GABRP, SQLE, SON, SEMA6A, NDUFB4, FOXN3, TMEM33, MKI67,
RPL37, ACTG1, RPS10, DHCR24, ATP5MC3, MSMO1, UBR5, SORL1, FDPS, RPS12, SEH1L, NFE2L3, ANP32A, RNF168, ZDHHC22, SET, SEPHS1, PRDX5, LRAT, RPL13A, SORT1, RPL19, SRSF9, TRMT112, CBX1,
YWHAZ, PTMA, AHCYL1, RAB7A, TMPO, ACAT2, UBE2I, JADE1, YY1, CEBPZOS, RPS27A, SRSF5, KPNA2, RAC1, STAG2, ST13, ADNP, INTS6, SFRP2, CAPRIN2, EIF4A1, HSP90B1, SEC11A, RPL7, EEF2,
PANK3, PEBP1, RPS17, SRSF3, DLGAP5, ESRP1, TMSB10, AP000769, COX6B1, RPS25, EXOC2, PEX2, CALU, FSTL1, LRRN1, ATP5F1B, RPL8, ANXA5, RPL41, RPL23A, MCL1, RPS3A, HTR7, TAF7, NONO,
G3BP2, ZBTB44, HNRNPA2B1, SZRD1, TOMM20, TPT1, MAPKAP1, CMAS, LARP4B, SCGB3A2, SUMO1, RPL27A, ATP5MG, RPL36A, DPYSL3, LPAR4, DNMT3B, FLNB, PSMC1, SMC4, ALDOA, DUSP16, COX7C, NEFM, ZNF106,
RPL30, FTL, MDN1, FGF23, NACA, ADD2, CHD4, RPL18, RAD54L2, TOM1L1, PHC1P1, RPS8, RPL23, PSMB1, RPL9, PPP1R3B, CKS2, RPL31, MOB3B, MT-ND6, CTDSP2, COXFA4, TMSB4X, L1TD1, KRT18,
AVL9, RPS27, SERPINB9, GNAS, CDK8, ENSA, P3H2, RPL32, CSTF3, CXCL5, EWSR1, C13orf42, IFITM3, PGK1, PTPRG, MTRNR2L10, MT-CYB, EGR1, CALB1, ACTB, RPL17, ZNF770, MDM2, B4GALT5, NPM1P40,
MTRNR2L11, LCMT2, RPL38, VASH2, MIB1, NGRN, MCFD2, CDV3, PBX1, PHLDA1, DDX18, TFRC, KAT7, SSR3, RPSA, EEF1A1, HHLA1, KDELR2, DPPA4, AFF4, GSE1, COX6A1, RP11-325O24, ATXN3, THY1,
RBBP4, PODXL, HACD3, SYNCRIP, EIF4B, RPS18, HSPD1, TMEM97, PSAP, RND3, PTPN11, SAP18, HMGCR, DSEL, RHOA, SPATS2L, INPP5F, ETV1, RPS15A, LMNB2, DUSP6, RPS24, RPL5, BEND4, SF3B2,
GABBR1, TALDO1, CCNI, POLR2G, RPS19, ACLY, RPLP2, ARCN1, ATP5PF, EI24, CLN8, ERG28, FARP2, PIM2, HSPA4, RPL28, RPS3, ATP5MJ, RPL21, MORF4L2, RPL39, TCEAL4, TUBA1C, RPL35A, ZNF532,
RPL10A, COX5A, H2AZ1, HAPSTR1, CTNNB1, DDX3Y, KCTD10, GALNT7, RPL24, ZNF302, RPL7A, TJP2, CENPF, LIN28A, RPL9P8, WSB1, EID1, PSIP1, MYL6, RPS4X, EEF1G, MT1X, HMGB1, RPL35, FBLIM1,
RPS7, EBP, UQCRQ, MYL12B, GRPR, EIF5B, IVNS1ABP, SNRNP200, INSIG1, CCNC, FAM124A, CCNG1, RBPMS, TRIP12, PAK1, IL17RD, FBL, U2SURP, FAM168B, PCBP1, RPL22, RPL15, NANOG, UCHL1, SLC39A14,
PRPF8, UBC, RTF1, PNN, SSR1, RPS27L, CTNNA1, ANP32B, RP11-572P18, CRIPTO, MTATP6P1, CYB5A, POLQ, MT-ND2, PPM1B, RPS14, TNRC6B, SSR4, F11R, ARF1, MT-ATP6, SUMO2, OAZ2, MAGED1, FXR1,
PKM, USP9X, CD63, RPS13, PXDN, INKA2, PCF11, SERINC5, SLC2A3, RPL29, H3-3A, IPO7, FTH1, EIF3A, SLC2A1, SPRY4, UBE2H, CD46, MAD2L2, IFITM2, NUSAP1, DNAJB6, FGFR1, ICMT, FDFT1,
DCAF16, BTF3, SERPINH1, CLIC1, RPL11, ARPC2, TUBB2A, SNRPD2, ATF7IP, DDX17, HNRNPUL2, UQCRH, AC010970, KIF5B, SPINT2, RBM39, GSTP1, ZNF146, SPCS3, RPN2, SOX2, UBB

Down-regulated or lower (498):
ABCA1 ABCE1 ABLIM1 ABRACL AC004057 ACACA ACTL6A ADAM10 ADGRV1 ADSL AFF1 AGO1 AGPAT5 AIMP2 AKAP1 AKAP11 AKR1B1 ALG8 ALMS1 ALPL ANAPC1 ANK2 ANKRD10 ANKRD17 ANKRD33B
ANKRD50 ANP32E AP3B1 APEX1 ARHGAP35 ARID1A ARID1B ARMC8 ASAP1 ASCC3 ASPH ASS1 ATF2 ATP1A1 ATP1A2 ATP1B3 ATP6V0A2 ATP6V1B2 AUTS2 AXL BCAT1 BCLAF1 BEND3 BLTP2 BMAL2
BMS1 BTBD3 BTBD7 C11orf98 C1orf21 C1QBP C5orf15 CACHD1 CACUL1 CALM1 CAMSAP1 CASP3 CBX5 CCAR1 CCDC6 CCDC88A CCND1 CCT2 CCT3 CDC42BPA CDC6 CDC7 CDC73 CDCA7 CDCA7L
CDH2 CDK2AP1 CELF1 CENPV CGNL1 CHD7 CHD9 CITED2 CKAP4 CKB CLDN6 CLIC4 CLOCK CLU CLUH CMTM4 CNBP CNMD CNN3 CNOT11 CNTNAP2 CPSF2 CRABP1 CREBBP CRISPLD1
CSDE1 CSE1L CTPS1 CUL1 CYP2S1 DAG1 DAPK1 DCBLD2 DCLK1 DDAH1 DDX21 DGKK DHX9 DIAPH2 DICER1 DNAJC10 DNAJC7 DPYSL2 DSC2 DSE DSG2 DSP DTL DYRK2 EFR3A
EIF2S3 EIF3E EIF4A2 EIF4EBP2 EIF4G1 EIF4G2 EIF4G3 EIF5 ELK4 ENAH EP300 EPB41 ERBB2 ERVMER34-1 ETS1 EZH2 FABP5 FAT1 FBN2 FBXO30 FBXW11 FEZF1 FGF2 FLT1 FNBP1L
FNDC3A FRAS1 FREM2 FRK FZD3 FZD5 G3BP1 GABRA1 GAN GAPDH GCNT4 GDPD2 GJA1 GJC1 GLI2 GLI3 GLUL GMPS GOLM1 GPBP1L1 GPC3 GPC4 GPC6 GTF2I GTF3C4
GULP1 HCFC1 HDAC2 HDAC9 HEATR1 HIF1A HIP1 HIVEP1 HMGA1 HMGN2 HNRNPA1 HNRNPA3 HNRNPDL HNRNPH1 HNRNPM HNRNPR HNRNPU HSP90AB1 HSPA5 HSPA8 HSPA9 HSPH1 IDH1 INO80D IPO4
IPO5 ITGB5 KCTD3 KDM1A KIAA1671 KIF13A KIF21A KIRREL1 KMT2A KMT2D KNOP1 KPNA4 KPNA6 KPNB1 KTN1 LARP1 LARS1 LCLAT1 LCOR LDHA LDHB LETM1 LHFPL2 LIN28B LITAF
LMNB1 LPP LRPPRC LRRC8D LSM14A LTA4H LTBP1 MAGI1 MAL2 MAN2A1 MAP1B MAP4 MAP4K3 MAPK6 MATR3 MCCC2 MCM6 MEMO1 MEST METAP1 MFHAS1 MGST1 MIPOL1 MLLT10 MORF4L1
MRPL42 MRPS2 MRS2 MSH6 MT-CO2 MT-CO3 MT-ND1 MTHFD1 MTHFD1L MTHFD2 MTRNR2L1 MTRNR2L12 MTRNR2L6 MTRNR2L8 MYCBP2 MYL9 NAA50 NAE1 NAP1L1 NAV2 NCKAP1 NCOA2 NECTIN3 NELL2 NEO1
NIBAN1 NKAIN1 NME2 NMNAT2 NNAT NOP56 NOPCHAP1 NPM1 NR6A1 NREP NRP2 NSD2 NT5DC1 NUCLEOLIN NUDT3 NUP153 NUP214 NUP98 OAZ1 ODC1 OPA1 OSBPL8 OTUD4 OTX2 OXA1L
PA2G4 PABPC1 PABPC4 PAFAH1B2 PAICS PALM2AKAP2 PAM PARD3 PBRM1 PCDH18 PCM1 PDE4DIP PDHB PEG10 PGAM1 PGM2L1 PHB1 PHF3 PHIP PKP4 PLAGL2 PLCH1 PLS3 POLR2B POLR3G
POU2F1 PPAT PPIA PPIG PPM1G PPP2CA PPP2R2B PPP6C PPRC1 PRDX3 PREX2 PRICKLE1 PRKACB PRKDC PRMT1 PROM1 PRPF40A PRR14L PRRC2A PSAT1 PSME3 PTBP1 PTP4A1 PTPN13 PUM1
PUS7 R3HDM1 RAB11A RAB11FIP1 RAB3B RABGGTB RAN RANBP2 RARRES2 RBMX RCN1 RDX REPIN1 RGS5 RNF38 RNF44 ROBO1 ROR1 RPAP2 RPF2 RPL10 RPL22L1 RPLP1 RPS26 RRM2
RRP15 RRP1B RTN4 S100A11 SACS SAV1 SDC2 SELENOI SEMA6D SERBP1 SERP1 SETD5 SFRP1 SFT2D2 SHPRH SIGMAR1 SLC16A9 SLC1A3 SLC25A3 SLC29A1 SLC38A1 SLC38A2 SLC39A10 SLC5A6 SLC6A6
SLC7A1 SLC7A2 SLC7A5 SLC7A8 SLTM SMAD2 SMARCC1 SMC3 SMG1P3 SMPD4 SMS SNRPN SOD2 SPARC SPEN SRCAP SRPK1 SRSF1 SSB SSBP3 ST6GAL1 STARD7 STOM STOX2 SUPT16H
TAOK1 TAX1BP1 TBCA TEK TET1 TGIF1 THADA TIMCC TJP1 TLE3 TMBIM6 TMEM131L TNFRSF21 TNKS2 TOB2 TP53BP1 TPM1 TPM2 TRAM2 TRIM2 TRIM24 TRIM28 TRIM33 TRIM71 TSC22D1
TSR1 TTF2 TUBB TUBB3 TULP4 TXNDC17 UBE2K UBE2V1 UBN2 UBP1 UBR4 UBXN2B UGDH UGP2 UHRF1 UNC119B UNG USF3 USO1 USP13 USP24 USP46 USP7 USP9Y UTP20
VANGL2 VAT1L VCAN VDAC1 VGLL3 VIM VPS13A WDR35 WDR43 WNK3 XPO6 XPO7 XPOT XRCC5 XYLT1 YBX1 YWHAG ZC3HAV1 ZFP36L2 ZNF286A ZNF462 ZNF592 ZNF638
